Tet1-Mediated Programming Calcium Stage-Specific GSE122838 1
Mus musculus, Enrichr library RNAseq Automatic GEO Signatures Mouse

Study: GSE122838
Set type: genes differentially expressed between conditions of a GEO RNA-seq study

Up-regulated or higher (250):
1110065P20Rik, 2310061I04Rik, 2810459M11Rik, Abhd17c, Abhd4, Acaa2, Acot1, Acot11, Acsbg1, Adprs, Agap2, Ahcyl, Aldh1a1, Aldh2, Aldoc, Amd2, Apoe, Armc6, Atp1a3, Atp6v0c-ps2, CAAA01147332.1, Camk2a, Camk2b, Camk2n1, Camkv,
Cbarp, Cbr3, Ccdc85a, Cd276, Cdh4, Cdk5r2, Cfap20, Cpne4, Cpne6, Crip2, Crot, Cst3, Cwc22, Cwc22rt1, Cwc22rt2, Cwc22rt4, Cwc22rt5, Cwc22rt6, Cwc22rt7, Cyc1, Ddn, Dlg4, Dll3, Dmtn, Dnm1,
Dusp6, Egr1, Eif3j2, Eno1b, Eno2, Epas1, Epn2, Ercc1, Erf, Etv4, Fam163b, Fam174b, Fam181b, Fbxo2, Fgf1, Fndc10, Galnt18, Garem2, Gfpt2, Gfra4, Glo1, Glo1-ps, Glul, Gm10163, Gm10182,
Gm11868, Gm12663, Gm12895, Gm12896, Gm13394, Gm13841, Gm14292, Gm15459, Gm15772, Gm28438, Gm2a, Gm6206, Gm6969, Gm7336, Gm8210, Gng4, Golga7b, Golph3, Gpd1, Gpd1l, Gpr153, Gpr88, Gpt2, Grin1, Gstm1,
H2ac12, H2ac7, Hdac1-ps, Hddc3, Hmox1, Hpcal4, Hsd17b8, Hsdl2, Htra2, Icam5, Ifi202b, Ifi203, Igfbp4, Inka2, Ipo4, Itgb5, Itm2c, Jph4, Kat2a, Kcnip3, Kcnj4, Kcnk1, Klf10, Klf16, Klf3,
Klhdc8b, Lbh, Lhx2, Lpo, Lxn, Lyn, Lypla2, Lyz2, Map3k10, Mat2a, Matn4, Mcrip2, Mdga1, Megf6, Mest, Mfsd2a, Mlc1, Mmp15, Mrpl12, mt-Nd1, Mt1, Nab2, Naf1, Nat8l, Ndrg2,
Ndrg4, Ndufa12-ps, Arc, Nr2f6, Nrarp, Oaf, Olfm2, Oxr1, Pak6, Paqr7, Pcna-ps2, Pcp4, Pde1b, Pdxk, Penk, Phb1, Phgdh, Phyhip, Pla2g7, Plcd4, Plppr4, Pnp, Pold2, Pou3f1, Ppp1r1b,
Prdx6, Prr18, Prrt1, Psd, Ptges2, Rasgrf1, Rasgrp1, Rasl10b, Rasl11a, Raver2, Rbfox3, Rfx4, Rhoq, Rita1, Rlbp1, Rnps1-ps, RP23-179K7.3, RP23-402O17.1, Rph3a, Rpl15-ps2, Rpl15-ps6, Rpl34-ps1, Rps18-ps5, Rps18-ps6, Rps2-ps10,
Rps2-ps13, Rps3a2, Rps3a3, Rps6-ps4, Rps7-ps3, Rrp9, Rxrg, Samd1, Schip1, Sdc4, Selenop, Septin9, Sft2d1, Gda, Slc25a18, Slc27a1, Slc38a3, Slc6a11, Smox, Sod2, Sox3, Sox9, Spry2, Spry4, Srm,
Srsf3-ps, St6galnac6, Stk40, Tbkbp1, Tdg-ps, Tdg-ps2, Tlcd1, Tmem158, Tmem229a, Tmem229b, Tnfrsf19, Traf4, Trib1, Trmt61a, Ttyh1, Tysnd1, Ube2ql1, Ubiad1, Ucp2, Ugt1a6b, Ung, Vcpkmt, Zbtb47, Zbtb7c, Zcchc12

Down-regulated or lower (250):
Pif1, Pcdhga3, Thsd4, Sh3d19, Kif5a, Tubb4a, Kif20a, Dst, Lhfpl2, Odf2, Igsf10, Ptpre, Tdg, Notch1, Akap9, Enpp6, Tafa2, Mid1-ps1, Aurka, Gap43, Snx30, Mcam, Ccnf, Bub1, Hmgn2,
Cenpe, Col5a1, Pclaf, Fancd2, Epb41l2, Suco, Arhgef28, Plec, Kidins220, Pak3, Espl1, Cyfip2, Sulf2, Rasgef1b, Kif14, Gm10241, Golgb1, Hmgb2, Islr2, Rassf10, Ahnak2, Reln, Incenp, Kntc1, Msn,
Plk1, S100b, Fam177a2, Myrf, Gm4202, Ckap2l, Mns1, Pcdhga11, Col16a1, Spata13, Map1b, Ube2c, Kif2c, Slit2, 4833420G17Rik, Capn5, Miga1, Zfp704, Otud7b, Myo1e, Col20a1, Plxna4, Rpl29, Pls3, Sorcs1,
Tmem108, Vcan, Syne2, Dio2, Opcml, Cnksr3, Zeb2, Tmeff2, Arhgap11a, Anln, Cenpf, Stmn4, Eml1, Zfp488, Robo2, Lrig1, Shtn1, Slc12a2, Tspan2, Fat4, Adamts4, HIST1H2AP, Flnc, Tnc, Syt4,
Clgn, Myof, Melk, Col9a1, Ahcy, Nfasc, Ndc80, Kif20b, Prokr1, Gpr149, Hmmr, Ttr, Slc1a1, Fn1, Slc44a5, Chd9, Plce1, Gm16867, Pak1, Ptprd, Gjc3, Unc5b, Ephb2, Itpr2, Rab3b,
Pik3r3, Cd44, Col4a6, Mag, Pcdh9, Fbxo32, Col4a1, Ncam2, Prc1, Sox10, Tacc3, Ncapd2, P2rx7, Iqgap3, Kif4, Knstrn, Pml, Prune2, Kazn, Igfbp5, S100a10, Cep55, Sh3pxd2a, Mbp, Kcna6,
Cdh6, Clca3a1, Enpp2, Dpysl4, Col11a1, Cobll1, Cybrd1, Col12a1, Kndc1, Pde9a, Knl1, Lrrc8b, Cdca2, Cdh11, Kif23, Spag5, Itga7, Dcc, Ect2, Emp2, Kif19a, Nrcam, Bcas1, Sema4c, Ccna2,
Plxnb3, Ugt8a, Ckap5, Nusap1, Inava, Elovl7, Dock9, Pdgfra, Nek2, Ltbp1, Rps2, Dlgap5, Afap1l2, Adamts1, Bub1b, Racgap1, Hdac1, Ank3, Pcdh17, Slc14a1, Aspm, Cntrl, Mki67, Serpina3n, Plp1,
Col18a1, Parvb, Cdk18, Ptprj, Sema5a, Tppp, Cep128, Tiam2, Tnr, Top2a, Cd109, Cadm1, Creb5, Kif18b, Kif15, Ahnak, Nrp2, Nuf2, Cldn11, Kif11, Fa2h, Trf, Stk32a, Tmem163, Birc5,
Ccng2, Rps7, Atp8a1, Tpx2, Sytl2, Pxdc1, Ust, Cdk19, Aldh1l2, Rnasel, Mobp, Gpr17, Pde1c, Pimreg, Tmem278, Ankrd28, Man1c1, Igfbpl1, Gm15725, Arhgap19, Armh4, Sema4d, Kif21a, Armcx4, Kifc1
